# Vandetanib_CHP-212

Organism: Homo sapiens
Source: Harmonizome dataset Tahoe Therapeutics Tahoe 100M Perturbation Atlas
Set type: drug perturbation
Association: gene-drug perturbation associations by differential expression of gene following drug perturbation
Measurement: gene expression by RNA-seq

Vandetanib perturbation in CHP-212 cell line (Tahoe Therapeutics)

Increased expression (100):
DDX1, GBE1, HELZ, RBPJ, UBR5, HSP90AB1, AKAP12, WDR45B, P4HA1, XPO1, FAM13A, SCD, PCBP2, ZNF292, DTNA, ANXA2, UBA6, REV3L, HNRNPA1, NUCKS1, PDIA3, PRRC2C, NPM1, TOMM20, PICALM,
GAPDH, RTN4, MLLT10, RNF145, SOS1, ARF4, GDF15, ASH1L, ZNF638, HSD17B12, PHC3, DSCAM, LIMCH1, EPS8, DNAJC5, PCM1, ARRDC3, PGK1, TAF1D, ARHGEF12, SPTBN1, STARD4, CLTC, MINDY2, NPEPPS,
ANO6, HILPDA, TCF12, ESYT2, LPIN1, HNRNPA3, MED13, PTGES3, PLAT, EIF3E, RNF111, IGF2BP2, EIF3A, KDM3A, PPP2R2A, SAFB, BCAT1, PCCA, LAMC1, ENAH, RAB6A, RPS6KB1, NAA25, TENT2, S100A6,
N4BP2L2, CHD1, CEP350, LONP2, GNPDA1, POLR2B, PTEN, BRWD1, GLG1, MDM4, WDR43, TNRC6A, BHLHE40, ARID4A, POTEF, BBX, DIAPH2, HMGCS1, PSD3, HNRNPDL, SCARB2, TNIP1, DDX39B, EPHA3, WDR3

Decreased expression (100):
- LSAMP (limbic system associated membrane protein)
- VCL (vinculin)
- NRG1 (neuregulin 1)
- PTPRD (protein tyrosine phosphatase receptor type D)
- BCAS3 (BCAS3 microtubule associated cell migration factor)
- IGF2 (insulin like growth factor 2)
- EXT1 (exostosin glycosyltransferase 1)
- RBMS3 (RNA binding motif single stranded interacting protein 3)
- TPST1 (tyrosylprotein sulfotransferase 1)
- TLE4 (TLE family member 4, transcriptional corepressor)
- SYT1 (synaptotagmin 1)
- KLHL13 (kelch like family member 13)
- NALF1 (NALCN channel auxiliary factor 1)
- SP100 (SP100 nuclear body protein)
- RPL23 (ribosomal protein L23)
- RNF213 (ring finger protein 213)
- THSD4 (thrombospondin type 1 domain containing 4)
- PTPRK (protein tyrosine phosphatase receptor type K)
- LGR5 (leucine rich repeat containing G protein-coupled receptor 5)
- TMSB10 (thymosin beta 10)
- LRFN5 (leucine rich repeat and fibronectin type III domain containing 5)
- MEIS2 (Meis homeobox 2)
- FMN1 (formin 1)
- FRMD4A (FERM domain containing 4A)
- DDX5 (DEAD-box helicase 5)
- RPLP1 (ribosomal protein lateral stalk subunit P1)
- HSPA5 (heat shock protein family A (Hsp70) member 5)
- RPS19 (ribosomal protein S19)
- UNC5C (unc-5 netrin receptor C)
- RIGI (RNA sensor RIG-I)
- PDE3A (phosphodiesterase 3A)
- ZSWIM6 (zinc finger SWIM-type containing 6)
- FAM107B (family with sequence similarity 107 member B)
- RPL19 (ribosomal protein L19)
- ZNF804A (zinc finger protein 804A)
- HAND2 (heart and neural crest derivatives expressed 2)
- TCF7L2 (transcription factor 7 like 2)
- DNAH14 (dynein axonemal heavy chain 14)
- NCAM2 (neural cell adhesion molecule 2)
- GRK5 (G protein-coupled receptor kinase 5)
- COL1A1 (collagen type I alpha 1 chain)
- RPL35A (ribosomal protein L35a)
- FNDC3A (fibronectin type III domain containing 3A)
- ANTXR1 (ANTXR cell adhesion molecule 1)
- RPS6 (ribosomal protein S6)
- BICD1 (BICD cargo adaptor 1)
- NFKBIA (NFKB inhibitor alpha)
- NFKB1 (nuclear factor kappa B subunit 1)
- TRIB2 (tribbles pseudokinase 2)
- MYO9A (myosin IXA)
- RPS27 (ribosomal protein S27)
- LRBA (LPS responsive beige-like anchor protein)
- AOPEP (aminopeptidase O (putative))
- IFI16 (interferon gamma inducible protein 16)
- PDZRN3 (PDZ domain containing ring finger 3)
- GREM2 (gremlin 2, DAN family BMP antagonist)
- PDE10A (phosphodiesterase 10A)
- MBD5 (methyl-CpG binding domain protein 5)
- SLIT2 (slit guidance ligand 2)
- NRP1 (neuropilin 1)
- KLF6 (KLF transcription factor 6)
- COL4A5 (collagen type IV alpha 5 chain)
- MX2 (MX dynamin like GTPase 2)
- TRIO (trio Rho guanine nucleotide exchange factor)
- RPL36 (ribosomal protein L36)
- RAB7A (RAB7A, member RAS oncogene family)
- ARID5B (AT-rich interaction domain 5B)
- DNM3 (dynamin 3)
- PRKCA (protein kinase C alpha)
- EGFR (epidermal growth factor receptor)
- PTPRE (protein tyrosine phosphatase receptor type E)
- CXCL8 (C-X-C motif chemokine ligand 8)
- HLA-B (major histocompatibility complex, class I, B)
- CUL1 (cullin 1)
- NME2 (NME/NM23 nucleoside diphosphate kinase 2)
- TANC1 (tetratricopeptide repeat, ankyrin repeat and coiled-coil containing 1)
- GLCCI1 (glucocorticoid induced 1)
- PDE4D (phosphodiesterase 4D)
- TRIP12 (thyroid hormone receptor interactor 12)
- COL4A2 (collagen type IV alpha 2 chain)
- IER3 (immediate early response 3)
- NACA (nascent polypeptide associated complex subunit alpha)
- MKLN1 (muskelin 1)
- ITPR2 (inositol 1,4,5-trisphosphate receptor type 2)
- RBM39 (RNA binding motif protein 39)
- EGR1 (early growth response 1)
- AEBP2 (AE binding protein 2)
- SLC38A2 (solute carrier family 38 member 2)
- ANKS1B (ankyrin repeat and sterile alpha motif domain containing 1B)
- STAT1 (signal transducer and activator of transcription 1)
- RPTOR (regulatory associated protein of MTOR complex 1)
- LIMA1 (LIM domain and actin binding 1)
- CTNND1 (catenin delta 1)
- CALD1 (caldesmon 1)
- COL3A1 (collagen type III alpha 1 chain)
- TNFRSF19 (TNF receptor superfamily member 19)
- IRS1 (insulin receptor substrate 1)
- SOX5 (SRY-box transcription factor 5)
- STXBP4 (syntaxin binding protein 4)
- TTC17 (tetratricopeptide repeat domain 17)
